Set: CPC012 MCF7 24H-p233-10.0
Species: Homo sapiens
Database: Enrichr library LINCS L1000 Chem Pert
Set type: genes differentially expressed after treatment with a drug or compound
Resource: https://clue.io/

Up-regulated or higher (105):
- ADARB1 (adenosine deaminase RNA specific B1)
- AGRN (agrin)
- AKR1C3 (aldo-keto reductase family 1 member C3)
- ANKRD12 (ankyrin repeat domain 12)
- ANXA2P1 (annexin A2 pseudogene 1)
- APEH (acylaminoacyl-peptide hydrolase)
- ARHGAP19 (Rho GTPase activating protein 19)
- ARHGAP22 (Rho GTPase activating protein 22)
- ARHGEF10 (Rho guanine nucleotide exchange factor 10)
- ARID1A (AT-rich interaction domain 1A)
- ATP6V0E1 (ATPase H+ transporting V0 subunit e1)
- B9D2 (B9 domain containing 2)
- BBIP1 (BBSome interacting protein 1)
- C2orf68 (chromosome 2 open reading frame 68)
- C5 (complement C5)
- CACNB2 (calcium voltage-gated channel auxiliary subunit beta 2)
- CALM1 (calmodulin 1)
- CAPRIN1 (cell cycle associated protein 1)
- CASKIN2 (CASK interacting protein 2)
- CCDC144A (coiled-coil domain containing 144A)
- CCNA2 (cyclin A2)
- CCND2 (cyclin D2)
- CD63 (CD63 molecule)
- CDC42 (cell division cycle 42)
- CEP68 (centrosomal protein 68)
- CHD5 (chromodomain helicase DNA binding protein 5)
- CLCNKB (chloride voltage-gated channel Kb)
- CLU (clusterin)
- COPS7B (COP9 signalosome subunit 7B)
- COPS8 (COP9 signalosome subunit 8)
- CRYGA (crystallin gamma A)
- CRYGB (crystallin gamma B)
- CRYGC (crystallin gamma C)
- CYP2A7P1 (cytochrome P450 family 2 subfamily A member 7 pseudogene 1)
- DDX31 (DEAD-box helicase 31)
- DLEC1 (DLEC1 cilia and flagella associated protein)
- DUSP22 (dual specificity phosphatase 22)
- EDA2R (ectodysplasin A2 receptor)
- EI24 (EI24 autophagy associated transmembrane protein)
- ENSA (endosulfine alpha)
- FAM234B (family with sequence similarity 234 member B)
- FBXO24 (F-box protein 24)
- FERMT2 (FERM domain containing kindlin 2)
- GFAP (glial fibrillary acidic protein)
- GHR (growth hormone receptor)
- GSTM1 (glutathione S-transferase mu 1)
- H2AX (H2A.X variant histone)
- HIC2 (HIC ZBTB transcriptional repressor 2)
- HSPA13 (heat shock protein family A (Hsp70) member 13)
- IL16 (interleukin 16)
- IL27RA (interleukin 27 receptor subunit alpha)
- KCNF1 (potassium voltage-gated channel modifier subfamily F member 1)
- L1CAM (L1 cell adhesion molecule)
- LOC100170939
- MACROH2A1 (macroH2A.1 histone)
- MAP2K2 (mitogen-activated protein kinase kinase 2)
- MEIS3P1 (Meis homeobox 3 pseudogene 1)
- MIA2 (MIA SH3 domain ER export factor 2)
- MT1G (metallothionein 1G)
- MTMR7 (myotubularin related protein 7)
- NBR1 (NBR1 autophagy cargo receptor)
- NCR3 (natural cytotoxicity triggering receptor 3)
- NEU2 (neuraminidase 2)
- NOC2L (NOC2 like nucleolar associated transcriptional repressor)
- NOX4 (NADPH oxidase 4)
- NPHP4 (nephrocystin 4)
- NPTN (neuroplastin)
- NPY (neuropeptide Y)
- NQO2 (N-ribosyldihydronicotinamide:quinone dehydrogenase 2)
- OLFML2B (olfactomedin like 2B)
- PGRMC1 (progesterone receptor membrane component 1)
- PKP3 (plakophilin 3)
- PLS1 (plastin 1)
- PLSCR2 (phospholipid scramblase 2)
- PLXDC1 (plexin domain containing 1)
- PLXNA1 (plexin A1)
- PPIL2 (peptidylprolyl isomerase like 2)
- PPP2R5D (protein phosphatase 2 regulatory subunit B'delta)
- PTK2B (protein tyrosine kinase 2 beta)
- RABL6 (RAB, member RAS oncogene family like 6)
- RASA1 (RAS p21 protein activator 1)
- RFPL2 (ret finger protein like 2)
- RFX1 (regulatory factor X1)
- RGS5 (regulator of G protein signaling 5)
- RIMS2 (regulating synaptic membrane exocytosis 2)
- RNASEH2A (ribonuclease H2 subunit A)
- RPA1 (replication protein A1)
- RPAP1 (RNA polymerase II associated protein 1)
- RREB1 (ras responsive element binding protein 1)
- SEC61A2 (SEC61 translocon subunit alpha 2)
- SERPINB13 (serpin family B member 13)
- SLC29A1 (solute carrier family 29 member 1 (Augustine blood group))
- SLC38A6 (solute carrier family 38 member 6)
- SNTB2 (syntrophin beta 2)
- SOX11 (SRY-box transcription factor 11)
- SPINK2 (serine peptidase inhibitor Kazal type 2)
- SRPK3 (SRSF protein kinase 3)
- SYNGR3 (synaptogyrin 3)
- TM4SF1 (transmembrane 4 L six family member 1)
- UBOX5 (U-box domain containing 5)
- USP14 (ubiquitin specific peptidase 14)
- WASHC3 (WASH complex subunit 3)
- WNT7A (Wnt family member 7A)
- WSB2 (WD repeat and SOCS box containing 2)
- XK (X-linked Kx blood group antigen, Kell and VPS13A binding protein)

Down-regulated or lower (86):
- DSG2 (desmoglein 2)
- COASY (Coenzyme A synthase)
- EIF4EBP1 (eukaryotic translation initiation factor 4E binding protein 1)
- AASDHPPT (aminoadipate-semialdehyde dehydrogenase-phosphopantetheinyl transferase)
- ZMIZ1 (zinc finger MIZ-type containing 1)
- TGFBR2 (transforming growth factor beta receptor 2)
- HCG4 (HLA complex group 4)
- GLOD4 (glyoxalase domain containing 4)
- DUSP4 (dual specificity phosphatase 4)
- GNPAT (glyceronephosphate O-acyltransferase)
- CROCC (ciliary rootlet coiled-coil, rootletin)
- ALAD (aminolevulinate dehydratase)
- BSPRY (B-box and SPRY domain containing)
- MNAT1 (MNAT1 component of CDK activating kinase)
- STAT5B (signal transducer and activator of transcription 5B)
- FAM13A (family with sequence similarity 13 member A)
- DAXX (death domain associated protein)
- EED (embryonic ectoderm development)
- DDX19A (DEAD-box helicase 19A)
- ARIH2 (ariadne RBR E3 ubiquitin protein ligase 2)
- ZC2HC1C (zinc finger C2HC-type containing 1C)
- PAFAH1B3 (platelet activating factor acetylhydrolase 1b catalytic subunit 3)
- ARRB2 (arrestin beta 2)
- TRIB1 (tribbles pseudokinase 1)
- CDHR5 (cadherin related family member 5)
- FTCD (formimidoyltransferase cyclodeaminase)
- CIAO3 (cytosolic iron-sulfur assembly component 3)
- EFCAB14 (EF-hand calcium binding domain 14)
- TPD52L2 (TPD52 like 2)
- TUBB6 (tubulin beta 6 class V)
- BCAR3 (BCAR3 adaptor protein, NSP family member)
- SINHCAF (SIN3-HDAC complex associated factor)
- NUDT21 (nudix hydrolase 21)
- CADM4 (cell adhesion molecule 4)
- DEGS1 (delta 4-desaturase, sphingolipid 1)
- COL6A1 (collagen type VI alpha 1 chain)
- RBM15B (RNA binding motif protein 15B)
- ANKRD36BP2 (ankyrin repeat domain 36B pseudogene 2)
- CRK (CRK proto-oncogene, adaptor protein)
- JMJD6 (jumonji domain containing 6, arginine demethylase and lysine hydroxylase)
- APOC4 (apolipoprotein C4)
- TIMM17B (translocase of inner mitochondrial membrane 17B)
- ST3GAL5 (ST3 beta-galactoside alpha-2,3-sialyltransferase 5)
- RPS6 (ribosomal protein S6)
- EFHD1 (EF-hand domain family member D1)
- BCL6 (BCL6 transcription repressor)
- ATP8B4 (ATPase phospholipid transporting 8B4 (putative))
- ATF6 (activating transcription factor 6)
- CYP1A1 (cytochrome P450 family 1 subfamily A member 1)
- GUCY1A2 (guanylate cyclase 1 soluble subunit alpha 2)
- GZMK (granzyme K)
- BRD4 (bromodomain containing 4)
- ASGR1 (asialoglycoprotein receptor 1)
- FGFR3 (fibroblast growth factor receptor 3)
- ACTB (actin beta)
- ASH1L (ASH1 like histone lysine methyltransferase)
- ARL1 (ARF like GTPase 1)
- GNPDA1 (glucosamine-6-phosphate deaminase 1)
- BTBD7 (BTB domain containing 7)
- DUSP3 (dual specificity phosphatase 3)
- ADGRE3 (adhesion G protein-coupled receptor E3)
- CNOT4 (CCR4-NOT transcription complex subunit 4)
- HOXA5 (homeobox A5)
- CDC6 (cell division cycle 6)
- PIP4K2B (phosphatidylinositol-5-phosphate 4-kinase type 2 beta)
- ANXA11 (annexin A11)
- CES3 (carboxylesterase 3)
- ELF5 (E74 like ETS transcription factor 5)
- NAXD (NAD(P)HX dehydratase)
- ZNF862 (zinc finger protein 862)
- GFI1B (growth factor independent 1B transcriptional repressor)
- SATB1 (SATB homeobox 1)
- PLA2G4A (phospholipase A2 group IVA)
- ASGR2 (asialoglycoprotein receptor 2)
- FERMT2 (FERM domain containing kindlin 2)
- DCAKD (dephospho-CoA kinase domain containing)
- EML3 (EMAP like 3)
- DECR1 (2,4-dienoyl-CoA reductase 1)
- ADAM5 (ADAM metallopeptidase domain 5 (pseudogene))
- MYL9 (myosin light chain 9)
- H2BC5 (H2B clustered histone 5)
- ATP6V1D (ATPase H+ transporting V1 subunit D)
- HFE (homeostatic iron regulator)
- AMD1 (adenosylmethionine decarboxylase 1)
- CYP4A11 (cytochrome P450 family 4 subfamily A member 11)
- COA1 (cytochrome c oxidase assembly factor 1)
